Traps Articular Cartilage Immunogenicity GSE150466 1
Homo sapiens, Enrichr library RNAseq Automatic GEO Signatures Human

Study: GSE150466
Set type: genes differentially expressed between conditions of a GEO RNA-seq study

Up-regulated or higher (250):
ABCA1, AC104534.3, ACKR3, ACSL4, ADAM12, ADAMTS12, ADGRD1, ADGRL4, ADM, AKR1B1, AMIGO2, AMPD3, ANGPT1, ARID3A, ASB1, ATP13A3, ATP2B1, BDKRB2, BIRC3, BMP2, BMP6, BMPER, BNIP3, BTG3, C11orf96,
C1GALT1C1, C1QTNF1, C3, CA12, CABLES1, CCL2, CCL20, CCL5, CCL7, CCN1, CCNB1, CD82, CDCP1, CFAP69, CH25H, CHST11, COL3A1, COL7A1, COLEC12, COXFA4L3, CPM, CPXM1, CRABP2, CRTAC1, CSF3,
CSGALNACT1, CTSS, CUL4B, CXCL1, CXCL2, CXCL3, CXCL5, CXCL6, CXCL8, CXCL9, DACT1, DEPDC1, DNER, DOK1, DPP4, DRAM1, DTNA, ELN, ENC1, EPB41L3, ERFE, FBXO32, FGF10, FGF2, FNDC1,
FOXC1, FST, FTH1, G0S2, GALNT15, GAS1, GCH1, GFPT2, GK, GLIS3, GNPTAB, GYS1, HAS1, HAS2, HAS3, HIF1A, HLA-B, HSD11B1, ICAM1, IER3, IFI44L, IGDCC4, IGF1, IGFBP4, IL11,
IL1B, IL33, IL6, IL7R, INHBA, INSIG2, IRAK3, ITGA1, ITGB8, KCNH1, KCNJ2, KIFC3, L3HYPDH, LAMB3, LAMC2, LBP, LIF, LMCD1, LOXL3, LOXL4, LRIG1, LRRC15, MAN1A1, MAP3K8, MARCHF3,
MEIS1, MFSD2A, MGLL, MMP1, MMP10, MMP3, MOXD1, MSC, MT1E, MT1F, MT1X, MT2A, NAMPT, NEGR1, NFKB2, NFKBIA, NFKBIZ, NPAS2, NR4A1, NR4A2, NR4A3, NRP2, NTN1, NUAK2, NUSAP1,
OSTM1, P3H2, P4HA1, P4HA3, PAMR1, PANX1, PDCD1LG2, PDE4B, PDE4D, PDE7B, PDIA4, PDZRN3, PFKFB3, PGK1, PID1, PIK3CD, PILRA, PLD1, PLOD2, PLTP, PMEPA1, POU2F2, PPARGC1A, PPIF, PRDM1,
PREX1, PTGES, PTGS2, PTHLH, PTPRE, PTPRN, QPCT, QSOX1, RAB27B, RAI14, RCAN1, RELB, RFLNA, RGS3, RRAD, RRM2, SAT1, SDK1, SERPINA1, SERPINA3, SERPINA9, SERPINB2, SERPINB7, SERPINE1, SFRP1,
SFRP2, SFRP4, SGK1, SIRPA, SLC11A2, SLC16A3, SLC22A23, SLC22A4, SLC2A1, SLC39A14, SLC39A8, SLC43A3, SLC7A2, SMOC1, SMOX, SOD2, SPON1, SRGN, SRPX2, ST3GAL1, STAMBPL1, STC1, STC2, STEAP1, STEAP2,
SYTL4, TFPI2, TFRC, TGM2, TMEM132A, TMEM158, TNFAIP3, TNFAIP6, TNFRSF11B, TNIP1, TOP2A, TRAF3IP2, TRPA1, TWIST2, UBE2C, UBE2SP1, USP54, UXS1, VLDLR, WEE1, WNT5A, WTAP, WWC1, ZC3H12A, ZNF281

Down-regulated or lower (250):
RCAN2, OSR2, ITGBL1, MDGA1, SCRG1, ADH1B, AKR1C3, SLC1A3, CDH13, TBC1D2, KCTD12, LRRC32, IL17RD, GADD45B, OGN, LSP1, KRT19, TMEM200A, TIMP3, ARHGAP23, ENG, OSBPL10, SECTM1, SCUBE1, SCFD2,
SLC7A11, SLC9A9, ADORA1, CADM1, ADRA2C, HCFC1R1, LIMCH1, TNXB, CD248, CILP2, THY1, BAIAP2, LMO7, LBH, F2RL2, SLC2A12, PPL, LDB2, RGS4, ATP10A, OXTR, ADAMTS3, IER5L, HMCN1, DCLK1,
ERG, SEL1L3, GPX3, ZNF608, OLFML1, SMAD9, MKNK2, NGEF, TSC22D3, AK1, ENPP2, THBD, CCN3, VAT1, LIPA, ZNF385D, RP11-443P15.2, PER3, BMF, GPR153, GDF10, PLPP3, SPTLC3, CNIH3, CRIP2,
MEOX2, DMD, COL21A1, CA5B, STMN2, ITGA10, ZFP36L2, DHCR24, SNX9, ELAPOR2, ESM1, FGL2, GEM, BRINP1, RDH10, COL14A1, TMEM119, STMN3, TGFBR2, PODN, CRYAB, SLC7A8, ZFP36, SESN3, GDF5,
PLXDC2, SERTAD4, CKB, MAP3K14, SYNM, COL5A3, COL15A1, TIPARP, IFIT1, CAMK1D, RASSF9, GPER1, IFITM2, SNED1, COPS8, SNAI2, GREM2, MSMO1, TENM4, NIBAN1, CYP19A1, TRIB2, AHNAK2, PRSS23, CARD10,
DEPTOR, THBS2, DIRAS1, ASPN, MALL, CD9, DLX3, F2R, HTRA3, HGF, MFAP5, OMD, PRDM16, TOX, ARMC9, KLF4, GPR68, LMNA, TPD52L1, IFFO1, MAFB, KCNN4, MTCL1, PDE5A, PLEKHA6,
KCNK2, PDGFRB, SETBP1, NTNG1, KCNJ6, TAFA5, ID4, LXN, LRRC2, AHNAK, ID1, HSPB6, TIPE3, ANKRD29, NQO1, FMN2, AK5, MAF, ANKH, ACAN, COL8A2, THBS3, CORO2B, IGFBP3, C11orf87,
PODXL, FHL1, CCN5, KAZALD1, ACKR4, TBX18, RELN, ADIRF, COMP, TJP2, RASA4, ANK3, GALM, SSBP2, TUBB3, HSPB7, IRAG1, CHRDL1, GLDN, SLC14A1, TIAM1, COL6A3, EGR3, EEPD1, SSBP4,
RARG, ELFN1, FBLN2, DSP, UACA, CRYBG1, GSN, DKK1, PLXNA2, CYGB, SELENOP, OLFM2, PLEKHA4, JAG1, GLIS2, RHOJ, SAMD11, ADA, POSTN, GFRA1, S100A10, CYP1B1, NR2F2, BAALC, PLCD3,
MYO1E, ANK2, CYBRD1, TSPAN11, NPTX1, TMEM26, PIK3R1, SYNE3, SMOC2, MEF2A, AFF3, TP53I11, CAPG, LIMS2, CMKLR1, NTRK2, SCUBE3, PLCD1, EGR1, RP1-152L7.5, KCNK15, OLFML2B, PCDHGC5, HECW2, ALDH3A2
